# Nr2c2 KO mouse GSE21903 sample 2200

Organism: Mus musculus
Source: Enrichr library Gene Perturbations from GEO
Set type: genes differentially expressed after knockdown, knockout, mutation or overexpression of the named gene
Resource: http://www.ncbi.nlm.nih.gov/geo/

Up-regulated or higher (317):
Aadat Abcb11 Acsm1 Adh4 Afm Agxt AI182371 Alb Ang Ang4 Ang3 Apcs Apoa1 Apoa2 Apoc4 Apof Apom Apon Aqp1 Asgr2 Asns Atp1a1 Atp5f1a Atp5f1b Atp5f1c
Atp5me Atp5pd Atp5po Atp6v1g1 Avpr1a BC089597 Bhmt2 C1ra C2 C3 C4bp C6 C8a C8b Calm2 Cpb2 Ccs Cct5 Cd302 Cd5l Ces1d Cfh Cfhr2 Cfi Chchd10
Chchd2 Cish Clec2d Clec4f Cnbp Col18a1 Colec10 Comt Cox17 Cox5a Cox7a2 Cp Cpn2 Crip2 Crot Csad Ctsh Ctsl Cyp2c23 Cyp2c29 Cyp2c37 Cyp2c39 Cyp2c40 Cyp2c54 Cyp2c70
Cyp2f2 Cyp4f14 Cyp7b1 Dazap2 Dcn Degs1 Dhcr7 Echdc2 Eef1b2 Eef1g Egfr Ehd3 Eif3h Elovl3 Enho Epb41l4b Erdr1x Erg28 Errfi1 F10 F11 F11r F12 F2 Fam47e
Fau Fbl Fbxo21 Fdps Fdx1 Fetub Fga Fgb Fgg Fgl1 Fh1 Fn1 Foxa2 Gadd45g Gcat Gltpd2 Gm13777 Gm6607 Got1 Gpi1 Gpld1 Grpel1 Gsto1 Gstp1 Gulo
H2-Q2 H2-Q7 H2-T23 H3f3a Hamp Hao1 Hbb-bt Hc Hebp1 Hhex Hint1 Hmgcs1 Hpx Hsd11b1 Hsd3b4 Hsd3b5 Hspd1 Hspe1 Idi1 Ifitm3 Igf1 Igfbp1 Igfbp2 Igfbp7 Inhca
Itih2 Itih3 Itih4 Kng1 Krt18 Kyat3 Lrg1 Lsr Mad2l2 Mgrn1 Mif Mrpl20 Mrps28 Msmo1 Mt2 Mtx1 Mug1 Myl6 Ndufb11 Ndufb6 Ndufs6 Hrg Nudt7 Ocel1 Id3
Orm1 Orm2 Osgin1 Pah Pck1 Pdia5 Pgk1 Pglyrp2 Phlda1 Phyh Pigr Plg Pmvk Pnpla7 Ppib Proc Psma5 Psma7 Psmb4 Pygl Pzp2 Rab5if Rabac1 Rack1 Rnase4
Rnf125 Rpl10 Rpl10a Rpl11 Rpl12 Rpl13 Rpl13a Rpl15 Rpl17 Rpl18 Rpl18a Rpl19 Rpl22l1 Rpl23 Rpl23a Rpl26 Rpl27 Rpl28 Rpl3 Rpl30 Rpl32 Rpl34 Rpl35 Rpl35a Rpl36
Rpl36a Rpl37 Rpl37a Rpl38 Rpl39 Rpl41 Rpl5 Rpl6 Rpl7 Rpl7a Rpl8 Rpl9 Rplp0 Rplp1 Rplp2 Rps10 Rps11 Rps12 Rps13 Rps14 Rps15a Rps16 Rps17 Rps18 Rps2
Rps20 Rps21 Rps23 Rps24 Rps25 Rps26 Rps27 Rps27a Rps28 Rps29 Rps3 Rps3a1 Rps4x Rps5 Rps6 Rps7 Rps8 Rps9 Rsrp1 Sdhb Sdhd Sdr42e1 Sec61b Sec61g Selenbp1
Selenbp2 Serinc3 Serpina11 Serpina1b Serpina1e Serpina3c Serpina3j Serpina3k Serpina3m Serpinc1 Serpinf1 Serpinf2 Serping1 Slc10a1 Slc19a2 Slc22a7 Smdt1 Sqle Sra1 Srd5a1 Ssr4 St3gal1 Sult2a8 Susd4 Tfr2
Tm7sf2 Tmed10 Tnfaip8l1 Tpt1 Tspan4 Ttc39c Uba52 Ugt2a3 Ugt2b1 Ugt2b38 Ugt2b5 Upb1 Uqcrh Urah Vkorc1 Vtn Wfdc21

Down-regulated or lower (283):
A1cf, Aacs, Aadac, Aatk, Abcb4, Abcc3, Abcg5, Acaa1a, Acaa1b, Acadm, Acot1, Acot13, Acox1, Acsl5, Adh1, Adipor2, Agmat, Akr1a1, Akr1c6, Alas1, Alas2, Aldh1a1, Aldh1a7, Aldh1b1, Aldh2,
Aldh3a2, Aldh6a1, Aldh8a1, Ambp, Amy1, Aox1, Apoa4, Apoc2, Apoc3, Apoe, Apol9b, Aqp8, Arg1, Arsa, Asgr1, Aspg, Ass1, Tat, Atox1, Atp5mc3, Atp5pf, Azgp1, Bckdhb, Bdh1, Bkgd,
Bphl, Bst2, Ca14, Ca3, Cat, Cd1d1, Cd81, Ces1c, Ces1e, Ces1g, Ces2e, Cfd, Cidea, Cidec, Clstn3, Cmbl, Cox5b, Cox6a1, Cox6c, Cox8a, Creg1, Creld2, Cryz, Scp2, Cwc15,
Cyb5a, Cyb5b, Cyp2a22, Cyp2a4, Cyp2a5, Cyp2b9, Cyp2d10, Cyp2d26, Cyp2d9, Cyp2e1, Cyp2j5, Cyp3a11, Cyp3a16, Cyp3a25, Cyp3a41a, Cyp3a44, Cyp4a10, Cyp4a12a, Cyp4a14, Cyp4a31, Dbi, Dbp, Dcaf11, Ddah1, Ddt,
Dgat2, Dhrs7, Dnajc19, Gpt, Ebp, Echdc3, Eci1, Eci2, Ehhadh, Elovl5, Elovl6, Emc9, Entpd5, Ephx2, Esd, Eva1a, Fabp2, Fasn, Fmo5, Ftcd, Fth1, Ftl1, Gas6, Gbe1, Gcdh,
Gchfr, Gclc, Glrx5, Gls2, Glud1, Gmnn, Got2, Gpd1, Gpt2, Gpx1, Gpx4, Grn, Gsta1, Gsta2, Gsta3, Gstk1, Gstm2, Gstt2, Gstt3, Gstz1, Gys2, H2-Q10, H2-Q5, Hadh, Hamp2,
Herpud1, Hibadh, Hmgcl, Hp, Hpd, Hsd17b10, Hsd17b11, Hsd17b4, Hsp90b1, Hspa5, Hyi, Ifi27, Ifi27l2b, Inmt, Insig2, Iscu, Itm2b, Jund, Khk, Krt8, Lamp1, Lars2, Ldlr, Leap2, Lect2,
Lgals1, Macrod1, Maob, Gckr, Marchf8, Marco, Mat1a, Mfsd2a, Mgst1, Mknk2, Mpc1, Mrap, Msra, mt-Co2, mt-Nd4l, Mup4, Mup5, Nadk, Nat8, Nat8f5, Ndrg2, Ndufa13, Ndufa2, Ndufb3, Ndufb7,
Neat1, Nipsnap1, Oat, Pals2, Paox, Paqr7, Pcbd1, Pcsk6, Pcx, Pcyt2, Pebp1, Pecr, Pex11a, Pex16, Pgm2, Pgrmc1, Pigt, Plin2, Plin4, Pls3, Rbp4, Pon1, Ppara, Prodh2, Prxl2a,
Prxl2b, Ptms, Qdpr, Rarres2, Rdh16, Rdh7, Reep6, Retsat, Rgn, Rida, Romo1, S100a10, Saa2, Saraf, Sds, Sc5d, Cd36, Scd1, Sec14l2, Selenop, Sephs2, Serpina1d, Serpina6, Sgk2, Slc16a11,
Slc22a1, Slc25a10, Mup1, Slc25a47, Slc25a5, Slc27a5, Slc35e3, Slc38a3, Slc47a1, Slc67a1, Slco2b1, Sord, Srebf1, Stard10, Sucnr1, Suox, Taldo1, Tdo2, Thrsp, Tmbim6, Tmt1b, Tuba1c, Tubb2a, Tysnd1, Ubb,
Ubc, Ugdh, Ugt1a6b, Ugt3a1, Uqcr11, Uroc1, Vnn1, Wfdc2

Study: GSE21903
